Ropivacaine (hydrochloride monohydrate)_HS-578T
Homo sapiens, Harmonizome dataset Tahoe Therapeutics Tahoe 100M Perturbation Atlas

Ropivacaine (hydrochloride monohydrate) perturbation in HS-578T cell line (Tahoe Therapeutics)

Set type: drug perturbation
Association: gene-drug perturbation associations by differential expression of gene following drug perturbation
Measurement: gene expression by RNA-seq

Increased expression (100):
COL6A3, CDH13, SPOCK1, COL5A1, TRIO, ATP13A3, CADM1, FBN1, PDE10A, AHNAK, KCNMA1, UBR5, GBE1, EEF2, UBC, TIMP3, HIVEP2, PSD3, CALU, FNDC3B, COL7A1, MYH9, JARID2, LPP, DOCK5,
ZFAND3, SFPQ, APP, CTNNA1, P4HB, MACF1, TTC3, ANKRD11, BNIP3L, ZSWIM6, HSPA9, JUN, GFPT1, SAFB2, HSP90AB1, PICALM, CCNY, CXCL8, SOD2, RERE, CHD1, CAMTA1, GRB10, GLS2, NALF1,
FLNA, AGAP1, ADAMTS6, GOLGB1, VMP1, HYCC1, CALD1, ZFC3H1, KMT2C, MARCHF6, TFG, HIPK2, TNS1, COL1A1, DYRK1A, RABGEF1, FNIP1, GSK3B, ANKRD17, NBAS, CMIP, LAMC1, SLC16A1, COPA, ANKHD1,
USP34, PDIA4, FMNL2, UBR4, CDK13, PCBP2, HNRNPM, CANX, ANKRD36, SDC2, ASAP1, ENO1, RUNX1, SPAG9, RBM39, PPP1R15A, DPYSL2, SPDYA, UBE2E2, PDIA6, ASPH, GNB1, SIK3, CLIC4, WRN

Decreased expression (100):
- MT2A (metallothionein 2A)
- GAPDH (glyceraldehyde-3-phosphate dehydrogenase)
- VIM (vimentin)
- TMSB10 (thymosin beta 10)
- RPS6 (ribosomal protein S6)
- HSPA5 (heat shock protein family A (Hsp70) member 5)
- LGALS1 (galectin 1)
- RPL35A (ribosomal protein L35a)
- FTL (ferritin light chain)
- RPS8 (ribosomal protein S8)
- HLA-B (major histocompatibility complex, class I, B)
- PTMA (prothymosin alpha)
- MT1X (metallothionein 1X)
- RPS19 (ribosomal protein S19)
- RPLP1 (ribosomal protein lateral stalk subunit P1)
- B2M (beta-2-microglobulin)
- CD44 (CD44 molecule (IN blood group))
- TM4SF1 (transmembrane 4 L six family member 1)
- SERPINE1 (serpin family E member 1)
- RPL12 (ribosomal protein L12)
- RPL23 (ribosomal protein L23)
- RPL36 (ribosomal protein L36)
- RPL11 (ribosomal protein L11)
- RPL8 (ribosomal protein L8)
- RPLP2 (ribosomal protein lateral stalk subunit P2)
- RPS21 (ribosomal protein S21)
- RPL32 (ribosomal protein L32)
- RPL28 (ribosomal protein L28)
- EIF1 (eukaryotic translation initiation factor 1)
- RPL19 (ribosomal protein L19)
- RPL34 (ribosomal protein L34)
- TIMP1 (TIMP metallopeptidase inhibitor 1)
- S100A9 (S100 calcium binding protein A9)
- ITGA2 (integrin subunit alpha 2)
- S100A6 (S100 calcium binding protein A6)
- IFI6 (interferon alpha inducible protein 6)
- STC1 (stanniocalcin 1)
- ALCAM (activated leukocyte cell adhesion molecule)
- RPL7 (ribosomal protein L7)
- FN1 (fibronectin 1)
- IFITM3 (interferon induced transmembrane protein 3)
- RPS11 (ribosomal protein S11)
- CAVIN1 (caveolae associated protein 1)
- RPL31 (ribosomal protein L31)
- TFPI (tissue factor pathway inhibitor)
- RPS5 (ribosomal protein S5)
- RPS23 (ribosomal protein S23)
- RPS13 (ribosomal protein S13)
- PKM (pyruvate kinase M1/2)
- UQCRB (ubiquinol-cytochrome c reductase binding protein)
- RPL5 (ribosomal protein L5)
- RPS14 (ribosomal protein S14)
- YWHAZ (tyrosine 3-monooxygenase/tryptophan 5-monooxygenase activation protein zeta)
- S100A10 (S100 calcium binding protein A10)
- RPS20 (ribosomal protein S20)
- RPL30 (ribosomal protein L30)
- RPL26 (ribosomal protein L26)
- RPS15 (ribosomal protein S15)
- RPL35 (ribosomal protein L35)
- RPS16 (ribosomal protein S16)
- FTH1 (ferritin heavy chain 1)
- RPLP0 (ribosomal protein lateral stalk subunit P0)
- RPL18 (ribosomal protein L18)
- RACK1 (receptor for activated C kinase 1)
- SLC39A14 (solute carrier family 39 member 14)
- TGFBI (transforming growth factor beta induced)
- PFN1 (profilin 1)
- EEF1D (eukaryotic translation elongation factor 1 delta)
- LOC112694756 (uncharaterized LOC112694756)
- HSP90AA1 (heat shock protein 90 alpha family class A member 1)
- RRBP1 (ribosome binding protein 1)
- STAT1 (signal transducer and activator of transcription 1)
- RPL38 (ribosomal protein L38)
- PSMA7 (proteasome 20S subunit alpha 7)
- TPT1 (tumor protein, translationally-controlled 1)
- TPI1 (triosephosphate isomerase 1)
- RPS12 (ribosomal protein S12)
- RPS27 (ribosomal protein S27)
- TMSB4X (thymosin beta 4 X-linked)
- SERF2 (small EDRK-rich factor 2)
- ANXA2 (annexin A2)
- IGFBP7 (insulin like growth factor binding protein 7)
- SPARC (secreted protein acidic and cysteine rich)
- MARCKS (myristoylated alanine rich protein kinase C substrate)
- ATP5F1E (ATP synthase F1 subunit epsilon)
- RPL27 (ribosomal protein L27)
- RPL37A (ribosomal protein L37a)
- SH3BGRL3 (SH3 domain binding glutamate rich protein like 3)
- CST3 (cystatin C)
- RPS29 (ribosomal protein S29)
- IGFBP3 (insulin like growth factor binding protein 3)
- RPS25 (ribosomal protein S25)
- HLA-A (major histocompatibility complex, class I, A)
- RPS24 (ribosomal protein S24)
- RPL17-C18orf32 (RPL17-C18orf32 readthrough)
- ACTG1 (actin gamma 1)
- ISG15 (ISG15 ubiquitin like modifier)
- PLAUR (plasminogen activator, urokinase receptor)
- CALM2 (calmodulin 2)
- EGR1 (early growth response 1)
